Set: AE-00-NY23_0.01uM
Species: Homo sapiens
Database: Harmonizome dataset NIBR DRUG-seq U2OS MoA Box Gene Expression Profiles
Description: Dose=0.01uM, Englerin A, TRPC4 gene stimulator targeting TRPC4 (Novartis, 46242512)
Link: https://pubchem.ncbi.nlm.nih.gov/compound/46242512
Set type: drug perturbation
Association: gene-drug perturbation associations by differential expression of gene following drug perturbation
Measurement: gene expression by RNA-seq

Increased expression (12):
COX7C, RPS28, LGALS1, PFDN6, UBB, DGKD, MYL2, NONO, RPL27A, MTHFD1, SNRPB, BLVRB

Decreased expression (7):
- MYBBP1A (MYB binding protein 1a)
- OGFRL1 (opioid growth factor receptor like 1)
- ESYT2 (extended synaptotagmin 2)
- ANKRD10 (ankyrin repeat domain 10)
- NIPA1 (NIPA magnesium transporter 1)
- KMT5B (lysine methyltransferase 5B)
- NUP42 (nucleoporin 42)
